Gene set: ST3GAL5
Organism: Homo sapiens
Source: Harmonizome dataset LINCS L1000 CMAP CRISPR Knockout Consensus Signatures
Set type: gene perturbation
Association: gene-gene associations by differential expression of gene A following perturbation of gene B
Measurement: gene expression by L1000 assay
Link: https://ncbi.nlm.nih.gov/gene/8869

Increased expression (250):
CXCR4, BEX1, ASS1, MMP7, GAPDH, PLK2, DNM1L, PSAT1, ASRGL1, MGP, LCP1, CFI, SCGB2A2, LGR5, FOXC1, LAMP5, LCN2, PROM1, UCHL1, RFC5, SLC6A14, EIF5A, CCL20, RETREG1, ATF3,
PRKAR2B, CXCL8, GLUL, C3, HSPA1A, CX3CL1, TCN1, CRK, TNFSF10, CA2, HSPA4L, C1S, POLG2, IGFBP5, CCN2, GEM, NDRG2, CD200, ARID4A, SYBU, SLPI, PDZK1IP1, TYMS, HSPA6, IFI27,
TRIM22, TAC1, STC2, FGF13, XIC, FLRT3, EIF4A1, GABRP, NEDD9, CXCL1, CBFB, CD53, CD58, GAL, IFI30, ABCA8, LAT2, POLR2D, ME2, PGGHG, PELI1, SERPINB9, HSPB8, NDRG4, BAG3,
LGALS13, CXCL5, CP, PXDN, EIF2S3, FMO3, PTN, SV2C, PKIG, LEF1, SOX9, SLC38A2, EGR1, INHBA, FRZB, PTCH1, ZMAT3, KRT19, UBE2H, C1R, LMO2, PLAAT3, MMP10, EEF1D, LRRFIP1,
IFNGR1, ELAVL4, HOMER1, AGTPBP1, SERPINB8, CTNNAL1, HP, GAP43, SORBS2, ADA, CXCL2, LEPR, NPM1, ALDH2, RBPJ, SRSF1, GNAS, RGS2, BID, RBM34, EEF1A2, POSTN, DEFB1, MMD, CADM1,
YBX3, RGS5, AUTS2, MYO1B, DAXX, TSPAN7, COL4A2, MCAM, SPON1, PRPH, HEY1, MAB21L2, RCBTB2, LAMC1, SERPINB2, CLPX, SOX11, VTCN1, TMEFF1, CXCL6, BPGM, ZNF277, TCAF1, MAPRE2, CEBPB,
NKX2-1, LMCD1, PLIN2, THSD7A, NUDT4, EIF1, RNASET2, GULP1, MICB, TSC22D1, THBS2, IGFBP2, EGR3, EFNB3, CIAPIN1, DYNLL1, HOXC6, CDH6, TNFRSF10B, KLF6, HGF, MTF2, LIF, LAPTM5, BCL6,
FMOD, ARHGEF6, CD93, LEPROT, DAAM1, TMEM47, PTGS1, PKP2, ID4, FGF9, ARHGDIB, GAS7, ADAMTS1, THBS4, S100A10, CTNNA2, PCCB, EFHD1, RNF44, SEPTIN6, SOBP, TMOD1, CYB5A, PLEKHA1, TMED9,
SLIT2, GCH1, DSP, CLDN5, CFLAR, PNMA8A, NR2F2, CXCL14, SCGB2A1, ELOVL2, FBXW7, IL1A, TPPP3, FXYD2, JAM3, MARCO, FHL1, HMBOX1, EIF3H, XPO7, CFB, ITGA6, CD163, ZNF271P, ASPN,
TNNC1, HOXA5, DENND3, PI3, RGS3, HSPD1, TPBG, PCLAF, RBMS1, NCK1, BTF3, VCAM1, SEC14L1, METAP2, SIAH2, JPT1, CYB5R2, ATP1B3, IFITM2, CTH, MEOX2, FASTKD5, VCAN, ITGB8, KLK5

Decreased expression (248):
TUBB6, BASP1, ST3GAL5, PFKL, NEFH, CD40, CDH1, GBP1, PDGFC, TMEM158, FGFR3, CXCL9, MAP7, CHST2, KCNJ15, HNMT, MME, AMIGO2, CEP15, MTCL1, PIR, FBN1, ZIC1, CLIC2, PRDX4,
PLOD2, CPB1, PPP3CA, TIMM22, SCAND1, SERPINI1, DGKZ, H1-2, QDPR, FBN2, ZNF586, KCNK3, XCL1, S100A6, AKR7A2, MBOAT7, ANPEP, SEPTIN10, DPM3, KCNN4, CAPN3, CRELD2, PSRC1, SUV39H1, SLC7A8,
ATP2A3, MICAL2, TNFSF4, PEG10, ST18, TYR, G6PD, LRP2, TNS3, CDK14, ARNT2, CDCP1, MICALL1, MAGEA3, CTSZ, SDC1, PTPRD, GPRC5B, TKTL1, KRT81, SLC37A4, FAM13A, ADGRG1, TPD52L2, NT5E,
ECM1, PCDH9, AKR7A3, TNFRSF25, CHGB, DHRS2, RRBP1, EFHD2, ACOT9, HSPA2, CALML3, BLTP1, SH3TC1, MB, GREM1, EHD2, TMED3, COX17, SDC2, SNX11, ARFGAP2, CHN2, PMEL, SEMA3C, NFASC,
H2BC12, TXNDC9, LAMA5, NBPF10, TTC3, ORC1, CERK, DPYD, LSS, ACD, KLRB1, SNAI2, DDAH1, IKZF1, HPCAL1, MCFD2, GNG11, CSRP1, KRT7, IDO1, HLA-DPA1, GALNT3, ARHGEF12, MZT2A, PDE1A,
XYLT1, CRISP3, GALNT12, RAB25, PPP1R3C, G3BP1, CCNF, DUSP2, MAPKAPK5, CYP4F3, GTPBP1, FLNA, RPS4Y1, H2BC5, PPP3CB, MTG1, WFS1, AGL, TGFB1, ACTG2, CYP27B1, SREBF1, PAPSS2, VPS28, NUDCD3,
TSPO, ESRP1, ANXA10, NFKBIE, GALNT10, MARCKS, AGTR1, MOK, GPM6A, IER5, CCDC92, PCLO, NRIP1, ERLIN2, IL16, AKR1C3, SMCO4, MAGI2, RGS12, CD44, DUSP5, CAD, ACSL3, KAT2B, SNCA,
IRF4, AP1M2, ACVR1, SLC38A6, GGT1, FGGY, SELENOW, CHKB, RAB38, ARMCX6, NTS, ASPH, OGFRL1, H2AX, H2BC9, RALB, ELOVL1, NEUROD1, CCL8, TGFBRAP1, COBLL1, DDT, KIT, RIN2, POLR2I,
SPOCK1, BHLHE41, MGAM, PLXNA1, DAP, TDO2, AXIN1, COX7B, CD52, PLA2G4A, ATOX1, TP53I3, LPAR1, TNFRSF21, UCKL1, CPE, GGTLC1, IFNG, PPARG, NUAK1, SPINK1, CDC42BPB, UGDH, GTF3C1, DOP1B,
NAV3, NUCB2, PFKM, TMEM14A, DENND1A, CIAO3, CXCL11, GPX2, ENPP1, NVL, RASGRF1, CRIM1, IL2RB, SMARCA2, MCM3AP, CPNE1, NOTCH2, IPO13, PBX1, CLASRP, FCMR, NACC2, ARHGEF18
